STK16 knockdown 96h HCC515
Homo sapiens, Enrichr library L1000 Kinase and GPCR Perturbations

Set type: genes differentially expressed after knockdown, knockout, mutation or overexpression of the named gene
Resource: https://clue.io/

Up-regulated or higher (300):
ABCC6 ABCC9 ACRV1 ADAM22 ADAMTS9 ADRA2C AGRP AHNAK ANKRD10 ANKRD36 AOAH APBA1 APOB ARID5A ARL6IP1 ARSL ATF7 ATP5F1A ATRN AXIN1 B4GALT1 BAZ2B BBOF1 BCL7B BIRC5
BORCS6 BRF2 BTK BTN3A2 C1orf35 C9ORF38 CACNA2D1 CCDC15 CCNK CD101 CDK10 CEBPG CEP162 CEP164 CEP295 CES1 CHIA CKLF CLBA1 CLEC4E CNOT4 CNTLN CPSF1 CRISP1 CSF2RB
CWC25 DALRD3 DCAF17 DDHD2 DDX52 DENND2D DHX35 DLG3 DNAJB2 DRD4 DSCC1 DYRK1A EEF1A1 EEF1AKMT3 EIF1 ENGASE EPB41L1 ERC1 ERG28 ESS2 FADS2 FAIM FAM3A FAXDC2 FGF18
FGFBP1 FLRT1 FRY FSCN3 FZD4 G6PC2 GABBR1 GABRD GLYR1 GNA11 GOLPH3L GOT1 GPR132 GPR87 GTF2A1 GTF2IRD1 GTSE1 GUSBP11 H4C4 HAAO HAUS5 HCAR3 HDGF HESX1 HLA-DOA
HMOX1 HNF4G HOXA5 HRH4 HSPB1 IDI1 IFNA16 IFT54 IGKV1-5 IGL IGLL3P IL1RAPL2 ITIH5 KCNA4 KCNAB2 KCNK1 KCTD5 KHDRBS1 KIAA1654 KIF14 KIFC1 KLHL18 KRT12 KRT19P2 KRT37
LCN1 LGI2 LMTK1 LOC100134713 LOC644450 LRRC37BP1 MAPK9 MDC1 MEAK7 MED18 MED24 MFAP1 MIOS MKS1 MOCS3 MORF4L1 MRPL33 MTAP MUC4 MUTYH MVD MXD3 MYH4 MYO1D NCLN
NDE1 NDUFS7 NEUROD2 NF1 NFKB2 NIPSNAP2 NME8 NPHS2 NPY4R NPY6RP NRF1 NRL NYNRIN OGA ONECUT1 OR3A3 OTULINL OXT P2RY10 P4HB PABPN1 PASK PCDHGA9 PDC PDE4B
PDZK1IP1 PFN2 PIK3R3 PIN4 PIP4K2B PITPNB PKDREJ PLSCR4 PMCH PMCHL1 PNISR PNN PNOC POT1 POU6F1 PPARA PPARD PPFIBP2 PPIA PPP1R3D PPP1R7 PPP2R5D PRDM2 PROC PRR14L
PTPN22 PTPRJ PTTG2 QTRT1 RAB11FIP5 RAB40B RAD51 RARS2 RASL10A RAX RBM12 RELB RNF40 ROGDI RPL19 RPL23A RPL41 RPL5 RPL7 RPRM RPS14 RPS18 RPS20 RPS6KA6 RRBP1
RUNX2 RXRB SAXO6 SCAMP2 SDR39U1 SEC31B SETBP1 SH2D3C SHFL SIPA1L1 SIRT5 SLC15A1 SLC1A7 SLC25A31 SLC34A2 SLC35E1 SMC1A SMCP SNRNP35 SOCS7 SPI1 SQLE SRP14 SSNA1 ST8SIA5
STAT5B STAU1 STIMATE SYMPK SYNE2 SYP SYT5 TAAR3P TAC1 TACC1 TAS2R4 TCEAL2 TCF4 TEX13A THTPA TK2 TLCD3A TMEM94 TMUB2 TNFAIP2 TP73 TPR TPSG1 TRADD TRGV5
TRIM52 TRMT2B TSPAN9 TTF1 TUBA1B TUBB7P UBTF UBXN8 VAMP1 VPS11 VPS50 WDR45B WRNIP1 WTAP ZBTB40 ZCWPW1 ZIC1 ZKSCAN5 ZNF10 ZNF142 ZNF3 ZNF471 ZNF696 ZNF780B ZNF81

Down-regulated or lower (300):
UTP25, CDYL, ANGEL2, MRM3, OBSCN, LRRC3, PIK3C2G, GZMB, C1QTNF3, PSMA3, HNRNPK, TSSK1B, CA14, TEX13B, BRD3OS, HTR4, TRAM2, FGF8, MBTD1, RXFP3, ASNSD1, TRAK2, CACNA1F, NGF, DIAPH2,
PPP3CA, SEC14L4, KIR3DL1, AEN, NTN1, ZNF343, CEMIP2, LRPPRC, SLIT1, STMN3, MON1B, SH3GL2, YPEL1, THAP3, HMGCR, THG1L, BAG2, TNNI3K, ADRA1A, ZMYM1, COG7, AKAP3, GEMIN8, MFSD11, PROX1,
UBXN4, RALGAPA1, SPAG11A, NPAP1, FKBP1B, CDK5R2, XYLB, GFRA3, CAVIN1, LIN7C, UBC, ZNF576, NAA80, USP2, POU3F4, OSM, MTA2, FANCC, RPL13A, NKAIN1, OR10C1, ZNF143, UPF3A, ZNF493, FOXE3,
IER3, ZNF480, RIPK2, ADSS2, DNAH7, CC2D1A, HTR7, POP1, MYO1B, TSGA10, FBXW11, CDK20, AANAT, PCSK1N, KCNN1, PHAF1, PHLDA2, GID4, ERC2-IT1, MTMR9, C11ORF48, HADHA, CCDC134, MUSK, FLT4,
PSPN, PRDM16, SMYD3, AMH, ESRRB, DESI2, RDH8, PARM1, SAP30, MYCNOS, SHANK1, CCT6A, ATRNL1, PURG, PTK6, RAB28, ATP5F1C, SEPHS1, ZPR1P1, PPP4R4, RFPL2, BMPR1A, H6PD, CCDC121, LSG1,
ACADS, DDB1, RPL7A, ABHD8, LIMK2, LIMS3, MBL1P, PCDHA5, GTPBP10, PEX7, PKNOX2, RBM34, NSUN7, PRKCD, VEZT, ABHD6, BMP8A, TRAIP, NAE1, RRAS, RBMY2FP, RPS6KA4, GNAQ, RALGDS, AIRIM,
XKR8, SCNN1D, LOC730101, SPACA1, FAM182B, SLC5A5, GLB1, TFDP3, GALR1, LOC57399, MCUB, GHSR, GATA1, ST20, SLC52A1, NDST4, TUBA4B, HS3ST3B1, RPL3L, COPB2, KCNIP2, EIPR1, DLEC1, ZNF292, MYO7B,
CNNM1, LENEP, GUK1, KRT31, CRYZ, H2AZ2, TDRD12, FBXO34, NUBP2, ZNF611, CD302, DNAJB14, DMAC2, GNB1, ZCCHC10, AFF3, NIPAL3, WNT1, SGK2, RWDD2A, RTCA, ELOA2, HTR7P1, WDR11, CCAR2,
OPA1, CACNA1E, LZTS1, CTAGE11P, L2HGDH, HOXB8, HFE, CDR2, TMPRSS15, BCKDK, SDC1, CCNA1, AGFG1, PMAIP1, CDX4, ESR1, MTFR1, FOXL1, GPR27, SNRPA, STAG1, KDM1A, RER1, INTS7, CHL1,
TYMS, SARDH, FBXO24, SEMA4G, WDCP, INTS14, GPER1, CPT1A, TAF1B, IL17A, GRIA3, ABCC3, PLA2G3, RAB3GAP2, RNF126P1, RFX3, SSR2, DBNDD1, CARD8, LOC100131298, DYNC2H1, TMEM135, ST8SIA3, TAB2, BFSP2,
SRC, ADPRM, RASA1, UTP11, NMUR1, C22orf31, KIFBP, FHL2, LAMA1, ERCC6L, PIGC, ARHGEF9, FAIM2, HES2, SUPT20H, SLC22A1, TMEM238L, ACOT11, NDUFV1, ZMYND10, H2AC25, NCR1, MAP2K1, UNC93A, CCND1,
SCAMP3, GPR137, KRT8P12, SRY, GRIK4, PRKAA1, GTF3C3, MTCH2, AZGP1P1, TOP2B, PUM2, GLRB, NR2F6, HCRT, EDAR, TTLL1, MKRN3, C11orf58, SAGE1, EPB41L5, ZNF510, PER3, RGS13, CAPN11, RHOC
